Organism: Homo sapiens
Source: Harmonizome dataset Tahoe Therapeutics Tahoe 100M Perturbation Atlas
Set type: drug perturbation
Association: gene-drug perturbation associations by differential expression of gene following drug perturbation
Measurement: gene expression by RNA-seq

Increased expression (100):
GAPDH, ROBO2, AKAP12, PDE4D, ITGA2, GPC6, PRRC2C, DCBLD2, IGF2, EEF2, PHLDA1, PDLIM5, MYH9, LOX, DGKD, CUX1, CALD1, COL6A3, HLA-B, TNFAIP8, SETD5, RASA2, WAC, GNPDA1, TGFBI,
CDKAL1, EHBP1, DHRS3, FNBP1, GNAI3, AP1G1, FAM193A, GLS2, KHDRBS1, SEC31A, SMAD3, DOCK4, SYT1, PHF3, RBPJ, VCL, KIZ, MT2A, STRN3, LRRFIP1, NDRG1, PRKCA, CCND1, TNRC6B, CAMK2D,
TPD52, NPAS2, NUCKS1, XRN1, BRD2, MBD5, SLC6A14, HIVEP2, ATXN1, STC1, PHF21A, LIMS1, PSD3, LEPROT, RPL34, SLMAP, CCDC91, TCF7L2, CALR, FNDC3B, SPATA13, KIAA1217, EFNA5, TBL1XR1, CLASP1,
HOOK2, KDM4B, TANC2, UBR2, ZNF106, ERRFI1, CCNL1, NACA, GNB1, TM4SF1, P4HB, DHRSX, CA12, ACTN4, FLNA, IGF2BP3, MT1X, ITGAV, ATP2B1, TAOK1, PGK1, SERPINE1, BIRC6, KDM4C, MAML2

Decreased expression (100):
HSP90AA1 FTL CEACAM5 LMO7 IFIT2 KRT17 TAX1BP1 TPT1 MDM2 TXNRD1 LAMB3 CEACAM6 TMSB10 PITPNC1 NR3C1 STAU1 ATOSA CTNNA1 HSP90AB1 SLC38A1 AHNAK DSCAM RPL35A FBXO11 NPTN
PKM NPEPPS SYNE2 MAP4K4 IFIT3 NALF1 PTK2 RBFOX2 ADAMTS6 NAMPT IFIH1 RPS29 GRB10 USP53 KDM5B RPL26 TMOD3 RIOK3 CAMTA1 SEMA3C MTUS1 RNF145 MMAB DICER1 ERO1A
AFF1 UBE2H PTPN12 CANX ACVR1 S100A10 B4GALT5 LAMC2 CAPZA1 CYP1B1 RBM15 GPBP1 FN1 FTH1 RPS24 SOX4 F3 RPLP1 FOXO3 EMP1 RAB11FIP1 RALA FNDC3A LIMCH1 MINDY2
YWHAB NPM1 KMT2C NEDD4L RPL31 PICALM CBFA2T2 ACSL3 SLC5A3 SDCBP RRBP1 ZNF292 SMURF1 KTN1 ZC3HAV1 RPL37A SRPK2 ZNFX1 MCL1 AP3B1 HSPA5 NEK7 TMSB4X ABI1 FAM13A

Gene set: Pimozide_NCI-H2122
Pimozide perturbation in NCI-H2122 cell line (Tahoe Therapeutics)
